Gene set: BRD-K45399554_CAM-9-027-3_A549_24.0_h_10.0_um
Species: Homo sapiens
Database: Harmonizome dataset LINCS L1000 CMAP Signatures of Differentially Expressed Genes for Small Molecules
Set type: small molecule perturbation
Association: gene-small molecule associations by differential expression of gene following small molecule perturbation
Measurement: gene expression by L1000 assay

Increased expression (65):
- 1060P11.3
- ACAT2 (acetyl-CoA acetyltransferase 2)
- ACSL3 (acyl-CoA synthetase long chain family member 3)
- ALCAM (activated leukocyte cell adhesion molecule)
- ALDOC (aldolase, fructose-bisphosphate C)
- AMDHD2 (amidohydrolase domain containing 2)
- ANXA3 (annexin A3)
- ATP2A3 (ATPase sarcoplasmic/endoplasmic reticulum Ca2+ transporting 3)
- CAPG (capping actin protein, gelsolin like)
- CBS (cystathionine beta-synthase)
- CD24 (CD24 molecule)
- CEACAM6 (CEA cell adhesion molecule 6)
- CLIC3 (CLIC family member 3)
- CSTA (cystatin A)
- CYP51A1 (cytochrome P450 family 51 subfamily A member 1)
- DBI (diazepam binding inhibitor, acyl-CoA binding protein)
- DDIT4 (DNA damage inducible transcript 4)
- DHCR24 (24-dehydrocholesterol reductase)
- DHCR7 (7-dehydrocholesterol reductase)
- EBP (EBP cholestenol delta-isomerase)
- ELOVL6 (ELOVL fatty acid elongase 6)
- FADS1 (fatty acid desaturase 1)
- FDFT1 (farnesyl-diphosphate farnesyltransferase 1)
- FDPS (farnesyl diphosphate synthase)
- GM2A (ganglioside GM2 activator)
- GNPDA1 (glucosamine-6-phosphate deaminase 1)
- GRN (granulin precursor)
- HMGCR (3-hydroxy-3-methylglutaryl-CoA reductase)
- HMGCS1 (3-hydroxy-3-methylglutaryl-CoA synthase 1)
- HOXB2 (homeobox B2)
- HSD17B7 (hydroxysteroid 17-beta dehydrogenase 7)
- IDH1 (isocitrate dehydrogenase (NADP(+)) 1)
- IDI1 (isopentenyl-diphosphate delta isomerase 1)
- INHBA (inhibin subunit beta A)
- INSIG1 (insulin induced gene 1)
- LDLR (low density lipoprotein receptor)
- LDOC1 (LDOC1 regulator of NFKB signaling)
- LITAF (lipopolysaccharide induced TNF factor)
- LRRC8D (leucine rich repeat containing 8 VRAC subunit D)
- LSS (lanosterol synthase)
- MEIS1 (Meis homeobox 1)
- MFAP5 (microfibril associated protein 5)
- MSMO1 (methylsterol monooxygenase 1)
- NEU1 (neuraminidase 1)
- NREP (neuronal regeneration related protein)
- NSDHL (NAD(P) dependent 3-beta-hydroxysteroid dehydrogenase NSDHL)
- NUPR1 (nuclear protein 1, transcriptional regulator)
- NXN (nucleoredoxin)
- PCK2 (phosphoenolpyruvate carboxykinase 2, mitochondrial)
- PLCB1 (phospholipase C beta 1)
- PSPH (phosphoserine phosphatase)
- PTGIS (prostaglandin I2 synthase)
- RAB32 (RAB32, member RAS oncogene family)
- SCD (stearoyl-CoA desaturase)
- SERPINE2 (serpin family E member 2)
- SIRPA (signal regulatory protein alpha)
- SLC2A6 (solute carrier family 2 member 6)
- SPRED2 (sprouty related EVH1 domain containing 2)
- SQLE (squalene epoxidase)
- TMT1A (thiol methyltransferase 1A)
- TNFAIP8 (TNF alpha induced protein 8)
- TRIB3 (tribbles pseudokinase 3)
- TRIP6 (thyroid hormone receptor interactor 6)
- TSC22D3 (TSC22 domain family member 3)
- VAT1 (vesicle amine transport 1)

Decreased expression (31):
- ANKRD28 (ankyrin repeat domain 28)
- CADM1 (cell adhesion molecule 1)
- CAV2 (caveolin 2)
- CCDC86 (coiled-coil domain containing 86)
- CCN2 (cellular communication network factor 2)
- CCT2 (chaperonin containing TCP1 subunit 2)
- CD59 (CD59 molecule (CD59 blood group))
- COL3A1 (collagen type III alpha 1 chain)
- COL6A3 (collagen type VI alpha 3 chain)
- CXCL13 (C-X-C motif chemokine ligand 13)
- CXCL14 (C-X-C motif chemokine ligand 14)
- CXCL8 (C-X-C motif chemokine ligand 8)
- DNAJC9 (DnaJ heat shock protein family (Hsp40) member C9)
- EIF1AX (eukaryotic translation initiation factor 1A X-linked)
- FOSL1 (FOS like 1, AP-1 transcription factor subunit)
- GPM6B (glycoprotein M6B)
- HACD3 (3-hydroxyacyl-CoA dehydratase 3)
- IARS2 (isoleucyl-tRNA synthetase 2, mitochondrial)
- ID1 (inhibitor of DNA binding 1)
- IGF1R (insulin like growth factor 1 receptor)
- LIMS1 (LIM zinc finger domain containing 1)
- MYBL1 (MYB proto-oncogene like 1)
- MYCBP (MYC binding protein)
- NRN1 (neuritin 1)
- NUP107 (nucleoporin 107)
- PI3 (peptidase inhibitor 3)
- RARRES1 (retinoic acid receptor responder 1)
- RRS1 (regulator of ribosome synthesis 1)
- SOX9 (SRY-box transcription factor 9)
- TGFBI (transforming growth factor beta induced)
- TUBB4B (tubulin beta 4B class IVb)
